Set: ACOT13
Organism: Homo sapiens
Source: Harmonizome dataset CM4AI KOLF21J CRISPRi Gene Perturbation Atlas
Set type: gene perturbation
Association: gene-gene perturbation associations by differential expression of gene A following perturbation of gene B
Measurement: gene expression by RNA-seq
acyl-CoA thioesterase 13. This gene encodes a member of the thioesterase superfamily. In humans, the protein co-localizes with microtubules and is essential for sustained cell proliferation. The orthologous mouse protein forms a homotetramer and is associated with mitochondria. The mouse protein functions as a medium- and long-chain acyl-CoA thioesterase. Multiple transcript variants encoding different isoforms have been found for this gene.[provided by RefSeq, May 2009] (NCBI Entrez Gene Database, 55856)

Increased expression (229):
ZNF436, COMP, SLC22A8, NDP, NUTM2B, OR10A4, EXOC3L1, CLDN34, DRD2, PAGE4, HMGCLL1, CXCL16, SMIM22, EFCAB3, PCDHA5, NUDT17, TOMM20L, VMO1, SCN10A, RTL5, CATSPERZ, ABRA, OXT, SERPINA11, TEX13B,
S100A5, PDIA2, RTP3, HES2, XAF1, CTAG2, ROBO4, CARD18, SLC6A3, GPT, MYBPHL, SPACA7, GLUD2, HMX3, TTLL8, HEPACAM2, CELA1, RFX6, CA6, TLX2, SIGLEC8, HBM, CEP295NL, PLCH2, KRT72,
KCNJ1, UCP1, MUC5B, OVCH1, TGM6, MS4A15, DNASE1L2, ACR, LOC124901449, TCERG1L, SPRR2F, TAF9B, PDC, TBC1D3L, APOBEC3A, TMPRSS6, FOXC2, SPI1, RAG2, H2BC1, IFT70A, STPG3, UBE2L5, CBY2, CCDC187,
PLAAT2, CCN5, TMEM275, GC, SPATA25, TACSTD2, GOLGA7B, TMEM235, ANXA10, C1QL4, TRIM63, DMP1, RS1, IL5, SLC45A2, CREB3L3, UTS2R, ACE2, SAMD11, TARM1, PGA5, SAA2, C7orf57, SBSN, SLC22A10,
DSPP, FAM177B, APOF, CRYBA1, TIGIT, NGB, ERMN, SPRN, PRND, PRSS58, BATF2, MC5R, ACKR2, ABCA13, CDH17, ADGRF5, CCDC154, BSPH1, MYF5, HAVCR1, SCML4, LMOD3, P2RY13, MS4A8, CST7,
CST5, EDN3, C20orf144, ITGAX, MR1, SAMD9, GLYATL3, UTS2B, OR14J1, SLC6A20, AHSG, RTN4RL1, FCGR3A, NRG2, TMPRSS13, ARGFX, PHACTR3, GOLGA8M, KCNA6, GOLGA8T, PF4V1, OR56B1, GHRH, CD28, SH2D1B,
R3HDML, OR13G1, PITX1, RASA4, NPC1L1, MGP, SKA3, GLT6D1, HLA-DQB2, GPR179, FPR3, TIMM21, STS, IRX1, MAPRE1, SEMA6A, DRG2, NRP1, SLC37A1, ZNF266, CAPRIN2, RABEP2, DTWD1, KDSR, COPB1,
NKD2, GLRB, PIWIL1, KRT222, OVOL1, AMBP, DNAH12, P2RY2, CDCA7, ARSL, CTSC, RELA, PCDHB14, PNKP, SMIM17, TM2D2, NEU3, CD58, YWHAZ, GNAQ, CRTAC1, FGF16, AGA, LRRC66, HSPA4,
ELF4, AXDND1, NFXL1, ZYX, SLC25A33, MUL1, PCDH7, CPT1A, TMA16, NAALAD2, TMEM237, HNMT, PSENEN, ARHGAP1, F13A1, CASP2, TBC1D19, NR5A2, HLTF, RAB8B, NSUN3, AP1S3, TRO, FAM184B, SCARF2,
AKAP3, PELP1, KIF26A, PRELID3A

Decreased expression (122):
TMC8 CA9 SP6 ERFE SHISA7 LSMEM1 PIH1D2 QDPR SLC6A1 PLET1 ULBP3 CDH22 GSTT2B COL6A6 USH1G TBX22 ALAS2 SPDYE6 PSORS1C2 PCDHGA7 SIM2 OR2A25 MINAR2 ANAPC2 CSMD3
ACOT13 CHST5 DNAAF3 NXPH3 SPMIP9 BTK HIGD1C CXCL1 PDE1B SUGCT OPA1 ARHGAP9 SCG3 UBB EIPR1 PANX1 KCNH6 PIK3C2A PSTPIP2 EDNRB ZAN MMP28 EGFL6 PLEKHN1 NUTM2G
JSRP1 RNF112 PRELID2 FUCA2 USP7 RRAS CTPS1 DLGAP2 HMGXB3 ZC3H4 NEK4 FAM76A RCC1 SH2D7 TDP2 NOP53 COL18A1 CHCHD6 ANKRD40 TMEM190 CD81 BCAS4 NRIP2 TOMM20 ZNF337
IGSF1 SPIRE2 NIFK TNC CEBPA TFEB NOXO1 MPPED1 DCP2 PCSK4 MOSPD1 ARAP1 CEP104 CNTLN FDFT1 VWA2 MYO9A NEK2 USP8 GPR3 NF1 REL H3C2 SNRPD3 AMBRA1
PDLIM1 PPP1CC TMT1A CFL2 NCAM1 DOC2A ZSCAN30 ENKUR DNAJB7 NLK PGAM1 ZC3HAV1L CAP2 H3C8 IPO5 CBLC NSA2 NCK1 CDS2 AFF3 EYA4 GATB
